# LJP006 HEPG2 24H-palbociclib-0.37

Organism: Homo sapiens
Source: Enrichr library LINCS L1000 Chem Pert
Set type: genes differentially expressed after treatment with a drug or compound
Resource: https://clue.io/

Up-regulated or higher (53):
S100A2, MT1G, MAN1A1, IGKV4-1, CHRDL1, LAMC2, NTRK2, IRF6, PDZK1IP1, SERPINB5, MARCHF3, SIK1, MT1M, MT1X, ASPH, SCGB2A2, TTC3, XIST, LGR5, AOX1, GPX2, SFN, TF, ZIC1, SLC30A1,
LCN2, SERPINA1, TRIM29, IGHM, KRT7, ITPRID2, CKAP4, MTSS1, SPOCK2, RNF128, CHST1, TCN1, PDE1A, SCGB1D2, ASS1, CFB, USP6NL, TFF3, NT5E, MMP7, RFX5, S100A6, SCGB2A1, BTG2, TXNIP,
ETV1, DST, CCND2

Down-regulated or lower (45):
- ACTA2 (actin alpha 2, smooth muscle)
- ALCAM (activated leukocyte cell adhesion molecule)
- BIRC5 (baculoviral IAP repeat containing 5)
- CA12 (carbonic anhydrase 12)
- CCNA2 (cyclin A2)
- CDC25B (cell division cycle 25B)
- CDK1 (cyclin dependent kinase 1)
- COCH (cochlin)
- DLC1 (DLC1 Rho GTPase activating protein)
- ELOVL2 (ELOVL fatty acid elongase 2)
- ENOPH1 (enolase-phosphatase 1)
- ENPP2 (ectonucleotide pyrophosphatase/phosphodiesterase 2)
- FHL1 (four and a half LIM domains 1)
- FKBP5 (FKBP prolyl isomerase 5)
- H2AX (H2A.X variant histone)
- HILPDA (hypoxia inducible lipid droplet associated)
- HMGN2 (high mobility group nucleosomal binding domain 2)
- KIF20A (kinesin family member 20A)
- LDHB (lactate dehydrogenase B)
- LOX (lysyl oxidase)
- MAB21L2 (mab-21 like 2)
- MAD2L1 (mitotic arrest deficient 2 like 1)
- NAA15 (N-alpha-acetyltransferase 15, NatA auxiliary subunit)
- NIBAN1 (niban apoptosis regulator 1)
- NLRP2 (NLR family pyrin domain containing 2)
- NUSAP1 (nucleolar and spindle associated protein 1)
- PLK1 (polo like kinase 1)
- PPP2R3C (protein phosphatase 2 regulatory subunit B''gamma)
- RAB31 (RAB31, member RAS oncogene family)
- RAD21 (RAD21 cohesin complex component)
- RFC3 (replication factor C subunit 3)
- RGS5 (regulator of G protein signaling 5)
- RPL39L (ribosomal protein L39 like)
- SMAD1 (SMAD family member 1)
- SORL1 (sortilin related receptor 1)
- SRP72 (signal recognition particle 72)
- ST6GAL1 (ST6 beta-galactoside alpha-2,6-sialyltransferase 1)
- TACC3 (transforming acidic coiled-coil containing protein 3)
- TOP2A (DNA topoisomerase II alpha)
- TRIB3 (tribbles pseudokinase 3)
- TTC39A (tetratricopeptide repeat domain 39A)
- UBE2C (ubiquitin conjugating enzyme E2 C)
- UBE2G1 (ubiquitin conjugating enzyme E2 G1)
- UBE2S (ubiquitin conjugating enzyme E2 S)
- YKT6 (YKT6 vesicular SNARE protein)
